Gene set: CPC014 VCAP 6H-s1003-10.0
Species: Homo sapiens
Database: Enrichr library LINCS L1000 Chem Pert
Set type: genes differentially expressed after treatment with a drug or compound
Resource: https://clue.io/

Up-regulated or higher (148):
MAGEB2, CNIH4, CAPN10, CHMP6, CD180, ASB4, CACNG4, CEP72, PGRMC1, LHCGR, CACNA1I, EFR3B, GDF10, FBXL12, HLA-DRA, NFIB, CAMK2B, TRD, CCDC81, TAF4, ITGA2B, LOC644450, RNF19A, ATP2B1, NOX4,
NRSN2, FAM182B, PTPRC, RAI14, CASP1, PPP2R5D, TP53BP1, ARMC6, CCND3, PSMD9, CALR, IFT81, SPAG7, HDC, ABCA1, AURKA, TUBB3, NPR2, CREB1, LEPR, C2orf68, CTNNA2, AOX1, B4GALT4, APBB2,
COX7C, ENPP1, DOCK6, CHRM5, CCL18, ACRV1, CCKAR, BTBD3, BCAR3, RTF2, NABP1, CACNA1C, ACAA2, CBFA2T2, CDC25B, IQGAP1, GPATCH2L, PDE4DIP, FOXN1, DEGS1, ALOX5AP, CAPG, CALU, NRF1, PREPL,
MAPKBP1, TBC1D1, ZNF132, NR2E3, CTNNA3, WASHC3, ZNF148, HEXB, COPS7B, CD4, EBF2, ITPR1, CCDC85C, LOXL2, COL11A1, TBC1D9, CNDP2, CHD8, CLEC10A, AHCYL2, KDM4A, ITIH3, NRTN, LOX, EDEM3,
ACTB, ITCH, BCL2L10, GNAS, HAVCR1, INPP4B, CACNG5, ATP5MJ, ACKR1, HIGD2A, ZNF329, TANC2, DRP2, ALDH7A1, WSB1, CPA2, SMNDC1, C11orf71, DKK3, HOXB8, BMP3, DNAH6, C1orf56, TMCO1, PRCP,
ATP5F1D, ATP1B2, CREBBP, GNRHR, HTR5A, NEU2, CDC14B, IL12A, CCDC59, PIGF, LOC100508797, DTNA, NALF2, LLPH, EZR, AP2S1, PPIB, P4HTM, DPF2, TMEM74B, SKIC2, TCF12, CRBN

Down-regulated or lower (124):
ACRV1 ACTR1A ADIPOR2 AGAP1 AKAP10 AKR1C1 ALG5 ANO2 APOA1 APOBEC1 APP APPBP2 ASGR2 BABAM2 BACE1 BAMBI BAX BBS9 BET1 BOLA1 BRCA2 CACYBP CADPS CAMSAP2 CAPZB
CASP3 CCNH CCT8L2 CDK6 CDK8 CENPM CHRNG CLCA1 COG7 CPNE1 CPNE6 CPT2 CR2 CREBZF CROCC CRY2 CSNK1A1 CYB561 CYLC1 CYP2A7P1 DBH DCTN4 DCUN1D2 DENND1A DHX9
DLG5 DROSHA DSG2 DUSP1 EEF1E1 EFCAB11 EGFR EGR4 EIF1AX ELAVL1 EPAS1 ERC2-IT1 ETFB FAM13A FAM168A FASTKD2 FERMT2 FEZ1 FPR2 FPR3 FST GAP43 GAR1 GPR161 GRIK5
GRM4 HLA-DMA HLA-E HNRNPM HPRT1 IDS IFNA21 IL1B JADE2 JMJD6 KAT7 KCNF1 KLHL21 KLHL22 LINC01565 LOXL1 MAGEC3 MAP3K4 MCFD2 MROH9 MYDGF NABP2 NMT1 NUP93 PCM1
PEG3 PLOD3 PPP1R7 PRG4 PRY PSMA7 RAB27A RFX5 RNF24 SCARB1 SCP2 SDHB SHB SMC1A SNHG20 SPTAN1 TBC1D15 TRIB1 UTP25 VAPB VPS28 WASHC4 WDTC1 ZMIZ1
